Organism: Rattus norvegicus
Source: Enrichr library DrugMatrix
Set type: genes differentially expressed in rat or human cells and tissues after a compound
Resource: https://ntp.niehs.nih.gov/drugmatrix/

Up-regulated or higher (288):
Bsg Atp1b3 Oxr1 Wdr13 Rps10 Slain2 Ywhah Pdlim1 Rack1 Tmed7 Unc119 Prdx2 Dlat Baz1b Grpel1 Tsc22d4 Atp5pb Tmed2 Itgb1bp2 Usp18 Pfdn5 Ccni LOC100125365 Ppp3r1 Hadhb
Arhgap21 Scn7a Poglut3 Bpnt1 Atp5f1d C1qa Dcn Csrp3 Stt3b Tnni3 Itm2c Ckm Cebpd Pitpnb Prdx1 Alas1 Junb Pdk2 Zfp36 Mrpl32 Jtb Rpl10 Ybx3 Pecr Cand1
Ldha Bhlhe41 S100a9 Atp2b1 Cycs Irgm Akap1 LOC100910973 Rbpms2 Bckdk Samd9 Rnf10 C1qb Hadh Kat2b Lmod2 Nek7 Gipc2 Spcs3 Pgm2 Clu Ppfibp1 Coq3 Psma4 Nrbp2
Slc25a4 Ddit4l Mapk1 S100a4 Psme2 Trak1 Fbxw5 Fos Acta2 Spink8 LOC690768 Acsl1 Dsp Hspe1 Timm23 Got2 Pik3ip1 Bag3 Psme1 Mgp Rrad Spop Gclm Aoc3 Phospho1
Ctss Ndufb8 Obscn Lamtor2 Cx3cl1 Nnt Atp5po Cd36 Herpud1 Fth1 Tcp1 Sln Canx Serpinh1 Egln3 Pnpla2 LOC685548 Casq1 Tgm2 P4hb Adamtsl4 Cuta Pdp1 Rangrf Polr2g
Srsf5 Ndufs7 Lamb2 Ppif Anxa1 Ppp2r1b Immt Stat1 Psmb10 Slc25a20 LOC120101643 Morc3 Trappc6a Laptm4b Stat2 Decr1 Sar1b Smad5 Wsb2 Trak2 Ccdc47 Ephx2 Hspa5 Vim Ccdc141
Tnni2 Pacsin2 Ctsd Tap1 Tle5 Rps6 Rpl12 Atf3 Htra3 Idh3g Lamtor1 Pdia3 Dlc1 Isca1 Slpi Sod1 RT1-DMb Smpd1 Mybpc1 C2 Gja1 Nr1d2 Cisd1 Pgk1 Ccdc80
Mmrn2 Hspb8 Gpx3 Mtus1 Cxcl10 Kdelr2 Gstp1 Casq2 Lrp1 Nfe2l1 Zfp91 RGD1309362 Trim63 Myl11 Gdi2 Hprt1 Sgcb Ybx1 Pmpca Rpl32 Ap2m1 Ldhb Anp32a Cox5a Plaat3
Cpt2 Wbp2 Aif1 Actn2 Plekhf1 RGD1564906 Retsat Scn1b Ntmt1 Pttg1ip Ndufaf3 Rheb Tpt1 Ucp2 Apoe Igfbp5 Hrc Cox8b Rxrg Fmc1 Trip10 Acta1 Ppp1cc Atp5mf Wars1
Rps20 Irf1 Scp2 Lyz2 Cryab Chrac1 Slc38a2 Gypc Plcg1 Lgals3bp Tmem82 Tmem50a Psmb9 Txnip Mfn2 Cnp Cd74 Slc25a3 Irf7 Ak3 Clic4 Gmpr Cxcl9 Mybpc2 Slc4a1ap
Nit2 Cdh13 Nedd4 Selenow Ndufb10 Akr1b1 Pdk1 Ccl6 Serping1 Per1 Dnajc15 Ldhal1 Nexn Gda Btg2 C1qc Fh Mdh2 Abcf1 Hspb6 Crat Kansl2 Slc2a4 Ube2b Txn1
Use1 Actn3 Pfkm Ciapin1 Gadd45a Rpl10a Psma2 Tob2 Cisd3 Depp1 Mdh1 Npm1 Psmd11

Down-regulated or lower (311):
Pcsk7, Sparcl1, Son, Psmb7, Ciao2b, Tcp11l2, Tnks2, Tmcc2, Ppp1cb, Tagln2, Sdhb, Tomm22, Hao2, Baiap2, Rtn1, Tnfrsf12a, Alas2, Vcf1, Tubb5, Mrps35, Tmem256, Agrn, Mrpl30, Gars1, Coq10a,
Col4a1, Pmvk, Lage3, Ptpn11, Hspb7, Rnps1, Atp5f1c, Cops6, Btbd1, Tns1, Hibadh, Ehd4, Rhoc, Eif4a1, Zfp638, Ppp1r14c, Eef1b2, Bmal1, Xirp1, Usp5, Atad1, Rere, Atp1b1, Rai14, Stmn1,
C13h1orf115, Pxmp2, Tmem38a, Igfbp6, Churc1, Mrps5, Trap1, St3gal6, Ube2l3, Asic3, Fam111a, Tpm2, Rock2, Mfge8, Top1, Scn4a, Prp2, Acaa2, Irak1, Aldh6a1, Sumo3, Sorbs2, Uba2, Akt1, Sert1,
Mpc1, Plpbp, Col5a3, Ldb3, Abra, Pklr, Pde4dip, Ankrd13c, Timm13, Arl8b, Pyroxd2, Ltbp4, Nptxr, Rps15, Gnb1, Timm17a, Hrg, Krcc1, Adam15, Mtmr2, Nop10, Mrpl18, Phpt1, Fbxo9, Zc3h15-ps3,
Mxd4, Gtf2h5, Ubl3, Cyp51, Fabp4, Rbm18, Hspa8, Raly, Wdr83os, Pfdn1, Mrpl16, Emc6, Os9, Kcnt1, Ppp2cb, Tmem147, Nudt3, Ilk, Sms, Cavin2, Ube2j2, Mrps28, Ece1, Rbis, Ndufa5,
Acadvl, Rtl8a, Dram2, Mrps16, Stau2, Pgm5, Pck1, Higd2a, Prph, Uba3, Wls, Echs1, Napa, Rps19, Atp6v0b, Pcbp1, Pccb, Gpihbp1, Baat, Ppp1r3c, Sub1, Bckdhb, Cpt1b, Atp5mc3, Rpl23,
Ifrd1, Banf1, Adora3, Lsm14a, Cdc45, Fam120a, Tubb4b, Ppm1b, Tcf4, Ran, Phb2, Sorbs1, Sirt5, Pacc1, Uqcrc2, Ndufb11, Lsm5, Card19, Csde1, Esd, Hbs1l, Irf9, Dyrk2, Eif5, Dync1i2,
Ehd2, Emc2, Sypl1, Park7, Ca14, Tnf, C18h18orf32, Ndufb7, Shmt2, Ppp2ca, Ldaf1, Mrps30, Tspan3, Ndufa3, Acadl, Tpm1, Lmcd1, Dcxr, G0s2, Trappc2, Atp9b, Anpep, Pdk4, S100a13, Babam2,
Popdc2, Lamp1, Cav1, Acadm, Cd63, Ndufs6, Rps8, Glul, Vdac2, Mcee, Rab11fip5, Golga7, Ankrd10, Clpx, Nme1, Chst10, Inpp5f, LOC690109, Faap24, Snrnp27, Nlgn2, Rpl29, Anp32e, Rps11, Inpp5a,
Dusp3, Gpbp1, Tsen34, Cavin3, Ndufaf8, Calm3, Perp, Cdk11bl1, Cox10, Chpt1, Rpl6, Mrps9, Copa, Pxdn, Fhl2, Akr1a1, Mgat3, Rnf7, Ddx24, Pgap6, Flna, Tceal8, Ibsp, Atp5mc1, Apln,
Fcf1, Mrps12, Pcsk6, Clta, Pcdh19, Ndufb5, Uqcrh, Micos10, Dhrs11, Ndufv2, Qki, Acat1, Dst, Apoo, Selenop, Kank1, Timm21, Kmt2b, Sdcbp, Pkdcc, Papss1, Mrps24, Timm8a1, Rapgef5, Amfr,
Cs, Nrep, Pts, Psma6, Ccng1, Zfand6, Trim72, Tnfsf12, Mlip, Glod5, Fhl1, Atp5f1a, Mrpl28, Hmgb1, Actr10, Nr0b2, Usp14, Kgd4, Etfb, Tjp1, Akap17a, Col2a1, Taf4, Mrpl41, Dmrt2,
Araf, Gpc1, Prc1, Pkig, Tmod3, Clybl, Snx3, Bzw2, Bag1, Snx5, Chmp5

Gene set: Phentolamine-44 mg/kg in Saline-Rat-Heart-5d
